# Klf6 Oligodendrocyte progenitor cells Silenced GSE79244

Organism: Mus musculus
Source: Enrichr library RNA-Seq Disease Gene and Drug Signatures from GEO
Set type: genes differentially expressed between conditions of a GEO RNA-seq study
Resource: http://www.ncbi.nlm.nih.gov/geo/

Up-regulated or higher (497):
Armh4, Aak1, Abhd2, Abhd4, Acap3, Acin1, Acly, Aco2, Acsbg1, Actb, Actg1, Adam9, Adgrg1, Adgrl1, Adgrl2, Adgrl3, Agap2, Ago1, Ahcyl2, Ahi1, Akap11, Alcam, Aldoa, Ampd2, Anapc1,
Ank2, Ankrd17, Apc, Aplp1, Aplp2, App, Arc, Arf3, Arhgap31, Arhgap35, Arhgef12, Arhgef40, Arhgef9, Arid2, Arid4a, Arl1, Arl6ip1, Armcx4, Arpc5, Arpc5l, Arxes1, Ascl1, Asrgl1, Astn1, Atf2,
Atp1a1, Atp1b1, Atp1b3, Atp2a2, Atp6v0a1, Atp6v0c, Atp6v0e2, Atp6v1a, Atp6v1b2, Atrx, Atxn7l3b, AW549877, Samtor, Bag6, Basp1, Bex2, Bex3, Bpnt2, Brd4, Brd8, Brinp1, Brinp2, Btrc, Ca3, Cadm4,
Calcrl, Caprin1, Cbarp, Cbfb, Cbl, Ccnd2, Ccnd3, Ccser2, Cd24a, Cd81, Cd93, Cdk2ap1, Celf2, Celsr2, Chd9, Chpf2, Chrdl1, Chst11, Ckmt1, Clasp2, Clcn5, Cltc, Cmip, Cnot1, Cntn1,
Col11a1, Copa, Cops7a, Cpt1c, Creb3l2, Csde1, Csnk1a1, Ctnnd1, Cx3cl1, Cxadr, Cxxc5, Cyld, Dact1, Dag1, Dcaf7, Ddit4, Ddit4l, Ddr1, Ddx41, Ddx5, Ddx6, Dennd2a, Dennd5a, Dgkk, Dll1,
Dmxl1, Dmxl2, Dner, Dnmt1, Dot1l, Dpysl3, Dscam, Dtna, Dusp11, Dusp15, Dusp6, Dync1h1, Dynll1, Dzip3, Eda2r, Edem3, Eef2, Eeig1, Efs, Egr1, Ehmt2, Elmo1, Enpp2, Ep300, Ephx1,
Epn2, Etv5, Exoc5, Fads2, Fam181b, Fasn, Fau, Fbln2, Fbn2, Fchsd2, Fem1a, Fez1, Fgfr1, Fkbp1a, Flnb, Fmn2, Fndc3b, Foxg1, Foxo3, Frmd8, Gabrg1, Ganab, Garem2, Gbf1, Gcn1,
Gfra1, Glce, Glg1, Glul, Gm10163, Atp6-ps, Gm28661, Gm29216, Gm7336, Gnai2, Gnas, Gng12, Gng2, Gnl3l, Golga2, Golph3, Gpm6a, Gprasp1, Gria2, Gsk3b, Gtf3c1, H1f2, H2az1, H3f3b, Hadhb,
Hap1, Hexim1, Hipk2, Hmgb2, Hnrnpu, Hnrnpul2, Hopx, Hsp90ab1, Hspa4, Huwe1, Iars1, Idh3a, Igf1r, Igfbp3, Il1rap, Inka2, Insr, Ip6k2, Itga6, Itga8, Ivns1abp, Jam2, Jmy, Kcna2, Kcnc1,
Kcnd2, Kdm2a, Kif5c, Klf3, Klhdc10, Lama4, Lamc1, Lars2, Ldhb, Lima1, Lin7c, Lmtk2, Lmtk3, Lratd1, Lrp10, Lrrc4b, Lrrn1, Lrrn3, Lyn, Maged1, Man2a2, Map2, Map2k4, Map4, Mapk3,
Mbnl1, Mbnl2, Mcm5, Mdh1, Med14, Megf11, Mest, Mgrn1, Mki67, Mlec, Mlf2, Mns1, Morf4l1, Morf4l2, Mrps6, mt-Co1, mt-Cytb, mt-Nd2, mt-Nd3, mt-Nd4, mt-Nd5, mt-Nd6, Mtss1, Mtss2, Mxd4,
Myh9, Myo10, Myo5a, Nap1l5, Nav2, Nbea, Ncald, Ncan, Ncdn, Ncor1, Ncor2, Neto2, Nfib, Nlgn2, Nlgn3, Nova1, Npc1, Nptn, Nrgn, Nsd1, Numa1, Oaz1, Ogt, Olig2, Omg,
P2rx7, Pals1, Pam, Pbxip1, Pcdh10, Pcdh11x, Pcdh15, Pcdh17, Pcdhga8, Pcdhgc3, Pcm1, Pcyox1, Pebp1, Peg10, Peg3, Pfn2, Pgam1, Pgap1, Pgk1, Phldb1, Pigt, Pik3r1, Pik3r3, Pitpnc1, Pkia,
Plat, Pld1, Plxna1, Plxna2, Pnma8b, Pnrc2, Polr2a, Pou3f1, Pou3f3, Ppip5k1, Ppp1r16b, Ppp2r1b, Ppt2, Prkar1a, Prkcb, Prkcsh, Prnp, Prpf8, Prps2, Prrc2a, Prrc2c, Psat1, Psmb7, Psme4, Psrc1,
Ptch1, Pten, Ptprd, Ptprg, Ptprs, Puf60, Pum2, Purb, R3hdm1, Rab3b, Rad54l2, Ranbp2, Rasal2, Rcc2, Rflna, Rfx4, Rfx7, Rhobtb2, Rmnd5a, Rnf20, Rock2, Rpl13a, Rpl7a, Rtcb, Sall2,
Sapcd2, Scamp5, Schip1, Scrn1, Sdcbp, Sec11c, Sec24c, Sec61a1, Sema6d, Serinc1, Serinc3, Serinc5, Serpine2, Sesn2, Setd5, Sf3b1, Sfpq, Sh3bgrl, Sik3, Slc12a2, Slc22a17, Slc25a18, Slc25a5, Slc38a2, Slc38a6,
Slc39a7, Slc4a7, Slc6a1, Slc6a6, Slc7a5, Slitrk2, Smarca5, Snrnp200, Snx25, Son, Sorcs1, Sort1, Sox21, Sox4, Sox8, Sox9, Spag9, Specc1, Spen, Sppl2b, Sppl3, Spry4, Sptan1, Srebf1, Srrm2,
Stard13, Strip1, Supt6, Sv2c, Syngap1, Tacc2, Tagln3, Tanc1, Tdrd7, Tead1, Tet3, Tln1, Tmem131, Tmem35a, Tmem59, Tmem63b, Tmsb10, Tmx4, Tnik, Tnks, Tnpo1, Tnrc18, Tnrc6a, Tnrc6b, Tns3,
Tpm1, Tpt1, Traf3, Traf4, Trib2, Trio, Trip12, Tro, Trp53bp1, Trp53inp1, Tspan13, Tspan7, Tspyl4, Ttc3, Ttyh3, Tub, Tubb2a, Tulp4, Tusc3, Txlna, Ubash3b, Ubb, Ube2h, Ubl3, Ubqln2,
Ubr3, Usp19, Usp9x, Vezf1, Vgll4, Vps37b, Wasl, Wdr6, Wnk1, Xylt1, Zc3h4, Zcchc12, Zfp488, Zfp91, Zfr, Zmat3, Zmiz1, Zmynd8, Zfp740, Zswim5, Zswim8, Zwint

Down-regulated or lower (497):
Rps12-ps3, Psmd13, Uhrf1, Rpl7, Psma2, Ctbp1, Cebpd, Ndc1, Arpc2, Rab31, mt-Co2, Klc1, Eif4ebp2, Rnf122, Cracd, Mtpn, Ppp3ca, Ldlr, Tnfrsf1a, Tab2, Serf2, Ddx21, Zeb1, G3bp2, Apba2,
Prox1, Macroh2a1, Anapc5, Hells, Pde4b, Eef1a1, Brd1, Bnip2, Sdc3, Rpl19, Rps7-ps3, Mtch1, Srsf7, Coxfa4, Ltbr, Zfp36l1, Chtop, Zeb2, Mettl9, Cttn, Litaf, Dazap2, Kcnip3, Stk25, Hnrnpf,
Cdh13, Lpcat1, Ctsb, Npc2, Tpm4, Ipo7, Bmpr1a, Git2, Pid1, Ripk1, Acap2, Hmga1, G3bp1, Fbl, Ddah2, Hmgcr, Plk2, Nras, Cfl2, Ctnna1, Rps2, Lmnb1, Myc, Actr2, Rps24,
mt-Atp6, Enc1, Hmgcs1, Pdha1, Ndfip2, Lrrtm2, Pdxk, Pafah1b2, Ppp1r14b, Cdk16, Stk39, Elfn1, Slc22a23, Acat1, Kmt5a, Ptprf, Gm5641, Tmod3, Rasa3, Sparcl1, Eif5a, Ywhae, Cep170, Atp1b2, Erbin,
Irf2bpl, Acat2, Nectin1, Fgfrl1, Tuba1b, Cbx3, Ssrp1, Fermt2, Eif2s3x, Topbp1, Ipo5, Rhoa, Tmed2, Cotl1, Zfp24, Prkd3, Ralgds, Atp1a2, Ntrk2, Idh1, Trp53inp2, Ireb2, Kras, Midn, Eif4g1,
Tubb5, Ikzf5, Hsp90aa1, Jun, Cspg5, Smarce1, Eif4g2, Adamts4, Tardbp, Msmo1, Csnk1g3, 4833439L19Rik, Rpl8, Top1, Llgl1, Kpna4, Naa50, Mex3d, Cyp51, Ppp2r2a, Samd4b, Pdia6, Psap, Rap1b, Ywhaq,
Ckb, Egfr, Gm21596, Pak2, Csrnp1, Cluh, Stmn3, Kcnd3, Abhd17b, Vdac1, Add3, Rpl31, Hnrnpk, Pea15a, Grik3, Rpl15, Nptx2, Smurf1, Cacng4, Dstn, Mcl1, Pip4k2b, Nars1, Zfp281, Ldha,
Erf, mt-Co3, Rad23b, Glud1, Nudt4, Eif1, Hnrnpc, Ptges3, Hspe1, Rab18, Pphln1, Dck, Fabp7, Rab10, Tkt, Pitrm1, Hmgb1, Rplp0, Klf6, Rap1gds1, Tfrc, Pcna, Ccdc88a, Cd63, Idi1,
Nop58, Cnbp, Zfp703, Vim, Set, Sez6, Gm28438, Cdv3, Cdk1, Sulf2, Fos, Ppia, Paqr8, Cldnd1, Rala, Slc39a10, Yeats4, Trim62, Tagln2, Sumo2, Hnrnpl, Sall3, Cttnbp2nl, Yaf2, Osbpl8,
Eeig2, Gm10288, Tubb3, Cdc42, Tmem65, Ppp1cb, Hk2, Rab6a, Nfia, Qki, Hnrnpa2b1, Lgals1, Junb, Mob1a, Serpina3n, Chmp5, Ccnd1, Myef2, Fdps, Ube2g2, Nme2, Slc41a1, Nes, Mmp15, Cnot6,
Adgra3, Ccng1, Rps8, Insig1, Gm21092, Inpp5f, Cfl1, Vcan, Cenpb, Anp32b, Socs3, Eif4a1, Spon1, Mtdh, Canx, Fus, Scg2, Hspa9, Arl6ip6, Trib1, Lss, Slc35e1, Clic4, Shmt2, Adh5,
Maff, Carm1, Il6st, Mybl2, Nasp, Nap1l1, mt-Nd1, Abce1, Fam107b, Iffo2, Cnn3, Cul4a, Ide, Tcea1, Psip1, Kpnb1, Ftl1, Stip1, Tuba1a, Ankrd13a, F2r, Stat3, Raly, Slc30a4, Slc39a1,
Mcm4, Wsb1, Ppib, Eno1, Nell2, Cct3, Txnrd1, Sh3glb1, Smad5, Srsf5, Paics, Rps17, Oxct1, Btf3, Eef1b2, Irf1, Ptprz1, Arhgdia, Akap12, Hint1, Gnb1, Psma3, Actl6a, Tubb2b, Nudcd3,
Mapre1, Itgb1, Crmp1, Itgav, Sh3d19, Odc1, Nsd2, Tubb6, Phlda1, Atxn10, Fktn, Ywhah, Rab8b, Tmem176b, Hnrnpab, Pitpnb, Arf6, Scd2, Fdft1, Gatad1, Ppp4r1, Pros1, Hip1, Racgap1, Mapk8ip1,
Ado, Pik3r2, Snx6, Tpm3, Bhlhe40, Abi2, Chst2, Capn2, B3gat1, Marcksl1, Gpx4, Fam168a, Notch1, Sbno2, Cct4, Cd9, Slc25a4, Arl4a, Hmgn2, Lix1l, Impdh2, Calm1, Clic1, Ywhag, Tmod2,
Srebf2, Ptpn1, Ier5l, Pim3, Rpl3, Arl2bp, Ptpn9, Ptpra, Usp1, Cyb5a, Ube2n, Rplp1, Dhx33, Scg3, Tmpo, Otud6b, Fam120a, Fosl2, B4galt6, Agrn, Ptma, Ube2d2a, Mcm6, Id2, Ptn,
Npm1, Tnfrsf21, Susd6, Natd1, Rbm3, Smarcc1, Rps6, Arl8a, Hnrnpa3, Tmsb4x, BC005537, Hspa8, Tnpo3, Klhl13, Dynll2, Scd1, Zcchc14, Rnf19b, Fubp3, Adamts1, Prkar2a, Syt11, Arid5a, Hspd1, Cand1,
Tsc22d1, Acsl4, Hmgb3, Eif1ax, Eif1a, Clstn1, Add1, Gdf11, Cdt1, Rrm1, Twf1, Nusap1, Atp5f1b, Slc1a3, Vgf, Dbi, Gpm6b, Rtn4, Trim9, Gnb2, Srsf1, Atp5f1a, Top2a, Acox1, Gadd45g, Spry2,
Gna13, Eef2k, Ptbp2, Tle5, Tmed7, Ddx17, Arl5a, Stard4, Fabp5, Akirin1, Rpsa, Tnc, Vps35, Aacs, Adcyap1r1, Srsf3, Ptp4a2, Cyb5b, Nucleolin, Tfdp1, Tcf4, Kpna1, Gm15500, Dbn1, Hnrnph1,
Jak1, Ski, Akt1, Pitpna, Fyn, Ranbp9, Rassf2, Sfxn1, Rps14, Egln1, Elovl6, Cadm2, Nab2, Nedd4, Acadl, Srp54b, Ybx3, Ing1, Gap43, S100a10, Mef2a

Study: GSE79244
